# Cimetidine-2000 mg/kg in CMC-Rat-Heart-5d

Organism: Rattus norvegicus
Source: Enrichr library DrugMatrix
Set type: genes differentially expressed in rat or human cells and tissues after a compound
Resource: https://ntp.niehs.nih.gov/drugmatrix/

Up-regulated or higher (303):
Uqcrh, Mtx2, Rarres2, Sgcb, Ucp2, S100a4, Anxa1, Stard7, Tgoln2, Dhrs7c, Gspt1, Acta2, Septin2, Nfe2l2, Ybx1, Nrbp2, Coa5, Cavin2, Lsp1, Tbca, Ldhal1, Gpx3, Lyz2, Jade1, Ets2,
Rd3l, Rps6, Nisch, Flna, Dyrk2, Tle5, Tfrc, Coq3, Map2k5, Bsg, Cuta, Tmed9, Obscn, Dlat, Lgalsl, Aldh6a1, Tppp3, Rpsa, Rpl29, Pdp1, Adora3, Uba3, Npy, Psmb3, Cmbl,
Ndufa3, Atp5mf, Ube2r2, Fos, Myh9, Wdr83os, Sdhb, Lypla1, Fmc1, Sumo3, Tagln2, Tbc1d22b, Cct2, Samm50, Rbbp7, Rpl39, Trim63, Rnpep, Cltc, Atp5mc1, Rnf139, Itm2c, Anxa5, Prph, Ltap1,
Prdx2, Col4a5, Mrpl18, Mcrip2, Cdv3l1, Hspb7, Psmb4, Cox6a2, Fth1, Fbln2, Sparcl1, Prdx1, Junb, Itgb1bp2, Uqcc2, Coq7, Ccn2, Cryab, Rangrf, Psma2, Clic5, Acly, Rps7-ps20, Uqcrc2, Ndufb7,
Pkp2, Abcc1, Eif4a1, Tmem50a, Rrad, Aifm1, Anxa2, Kdelr2, Atp6v1f, Eif2s1, Timm13, Slc25a4, Timp2, Lrpprc, Rps17, Acat1, Son, Pmp22, Sfrp2, Dync1li2, Tpm1, Luc7l2, Plbd2, C1qa, Stard10,
Ptcd3, Bud31, Cox8b, Slc35f5, Nme2, Psmd2, Sae1, Cyp51, Snrpb, Dsp, Mrps30, Washc3, Cox7b, HIAT1, Coq10a, Bpgm, Immt, Itga7, Fxyd2, Nudt4, Rps10, Rfc1, Nme1, Rps15, Fahd2a,
Zfand6, Marcks, Nedd8, Scn1b, Hmgb1, Tpt1, Retreg1, Sft2d1, Cd63, Mdh2, Chrac1, Hikeshi, Lamp1, Vps4a, Ltbp4, Arid2, Vwf, Slc26a8, Decr1, Cnp, RGD1561181, Mag, Fh, Fkbp1a, Ccl6,
Lrp1, Mybpc3, Apoe, Mif, Vdac2, Adprhl1, Fhl2, Pgam1, Lgals1, Chchd3, Htra3, Mfap5, Vegfa, Ackr3, Ldha, Edf1, Ndufs2, Gclm, Rras2, Ppp1cb, Fgf9, Oxr1, Psmd11, Rpl35a, Spcs3,
Slc38a2, Cfl1, Chpt1, Capg, Tmed7, Zfp638, Hspa5, Ywhah, Ilk, Tomm20, Sh3bgr, Postn, Pccb, Ccdc47, Cx3cl1, Igfbp5, Smad5, Ier2, Calm2, Glrx3, Ndufv2, Gda, Etfb, Rnaset2, Bri3,
Napg, Sln, Ctbs, Nedd4, Trim35, Myl3, Dennd5a, Pnrc1, Park7, Npepl1, Ndufs6, Slc4a1ap, Zfp36l1, Nnt, Hadhb, Nit2, Eif3h, Chmp5, Arhgap21, Tmod1, Nudt3, Eif5, Sgta, Cxxc5, Mmp14,
Egln1, Mfn1, Dnlz, Chkb, Penk, Cpt2, Scp2, Ndel1, Ldhb, Ndufa10l1, C1qbp, Qki, Rtl8a, Rps3a, Stx7, Lamb1, Tspan12, Snrpel1, Suclg1, Fam162a, Plpp7, Manf, Calm3, Kdelr1, Os9,
Rack1, Hprt1, Cd74, Vamp4, Id3, Phlda1, Ppm1a, Kat2b, Hccs, Fbxw5, Ppp2ca, Sparc, G0s2, Scn7a, Alas1, Cav1, Rpl32, Hadh, Atp5f1c, Laptm4b, Mtss1, Aldh3a1, Akt2, Cox5a, Mrps15,
Atp5f1a, Rps20, Abca8a

Down-regulated or lower (297):
Acadl, Acadm, Acads, Acadvl, Acot13, Acox1, Acsl1, Acta1, Actn2, Actr10, Acvrl1, Adamts1, Adamtsl4, Auh, Ak3, Akr1b1, Alas2, Aldh3a2, Anapc2, Ankmy2, Anp32e, Ap1s2, Ap2m1, Araf, Arl6ip5,
Armcx3, Asic3, Atf3, Atp2b1, Atp5mc2, Atp5mc3, Atp5pb, Atp5po, Atp6v1c1, Babam2, Bag3, Bag6, Bckdhb, Bckdk, Btbd1, Btf3, C18h18orf32, Ca14, Canx, Capn15, Card19, Cavin3, Ccnd2, Ccng1, Cd36,
Cdc42, Cdkn1a, Chst10, Ckm, Clic2, Clns1a, Clpx, Cnn3, Copa, Cops6, Cox10, Cpd, Cpne3, Cpt1b, Crat, Cs, Cul3, Cycs, Dab2ip, Dapk1, Dcn, Ddi2, Ddx6, Depp1, Dffa,
Dhrs11, Dlc1, Doc2g, Dock9, Dot1l, Dusp3, Echs1, Eef1b2, Efr3a, Egln3, Ehd2, Eln, Faap24, Fbxo9, Fsaf1, G3bp2, Gadd45a, Gadd45gip1, Gbe1, Gfm1, Ghdc, Glod5, Gmpr, Gpc1, Gpcpd1,
Gpihbp1, Gtf2h5, Guk1, Gyg1, H1f0, Hand1, Hdac7, Hnrnpa1, Hopx, Hrc, Hrg, Hspa8, Hspb6, Hspe1, Ikzf5, Ipo13, Isg20l1, Ivns1abp, Jup, Kcna2, Kcnt1, Kgd4, Kiaa1191, Klf9, Pnp,
Kmt2b, Lage3, Lamtor3, Ldb3, Lias, Lman1, Lmcd1, LOC685548, Macrod1, Marchf6, Med1, Mfge8, Mgat3, Micos10, Mims1, Mlip, Mpc1, Mrfap1, Mrpl11, Mrpl28, Mrpl45, Mrpl53, Mrps16, Mrps24, Mrps31,
Mrps7, Mtch2, Mterf4, Mtus1, Myadml2, Mylk3, Napa, Ndufa5, Ndufb10, Ndufb11, Ndufb5, Ndufb8, Nf1, Nipsnap1, Nlgn2, Nploc4, Nptxr, Nrep, Ntmt1, Otud4, P4hb, Pabir1, Pacc1, Pacsin2, Palm2akap2,
Parl, Pcca, Pdia3, Pdk2, Pdk4, Pdlim3, Pdpk1, Pecr, Per1, Perp, Pfdn5, Pfkm, Pgap6, Pgk1, Phb2, Pkdcc, Pkig, Pklr, Plaa, Plpbp, Plpp3, Pmm2, Pnpla2, Pola2, Popdc2,
Ppif, Ppm1b, Ppp1cc, Ppp1r3c, Ppp2r1b, Ppp3ca, Psma1, Psma4, Psma6, Psmb7, Psmd13, Psmd4, Psme2, Ptpn11, Pts, Pxmp4, Pyroxd2, Rab11b, Rac1, Ramp2, Rbpms2, Rere, RGD1561117, RGD1564906, Rhoa,
Rhot1, Rpl12, Rpl23, Rpl6, Rpp14, Rps19, Rps8, Rrp7a, RT1-Da, Rtn1, Rxrg, S100a16, Sccpdh, Scn4a, Sec31a, Secisbp2l, Selenof, Selenop, Sert1, Slc25a3, Slc2a4, Slc48a1, Snw1, Snx5, Sod2,
Sorbs1, Sorbs2, Spop, Stat3, Stx17, Sugp2, Tacr1, Tcf4, Tcp11l2, Tfg, Tgm2, Thada, Timp4, Tmcc2, Tmem147, Tmem38a, Tmem50b, Tnni3, Tnni3k, Tnnt2, Tns1, Tob2, Tomm22, Tpm4, Trex1,
Tspan3, Ttc1, Tubb4b, Ube2b, Ube2f, Ube2j2, Ube2z, Usp2, Usp5, Vdac3, Vegfb, Vim, Vps51, Vtn, Wdr1, Wipf3, Wsb2, Xirp1, Zbtb7a, Zeb1, Zfp330, Znrf1
